# Pexidartinib (hydrochloride)_SHP-77

Organism: Homo sapiens
Source: Harmonizome dataset Tahoe Therapeutics Tahoe 100M Perturbation Atlas
Set type: drug perturbation
Association: gene-drug perturbation associations by differential expression of gene following drug perturbation
Measurement: gene expression by RNA-seq

Pexidartinib (hydrochloride) perturbation in SHP-77 cell line (Tahoe Therapeutics)

Increased expression (100):
PDE10A, ADARB2, GBE1, PEG10, NALF1, SGIP1, STAT1, CAMK1D, NCKAP5, PDE4D, CENPF, WWOX, RAD51B, RIMS2, ESRRG, HUWE1, PDE4B, MBNL2, TENM1, SNTG1, NDRG1, PCSK1, CNTNAP2, ROBO1, IGFBP5,
SMYD3, LSAMP, RNF213, NAV1, KCND2, MDGA2, MCTP1, EYA2, EPHA6, ASPH, EGLN3, ADAR, NRG1, SMAD9, ZC3H12B, LIMCH1, TOX, RORA, SOBP, FHIT, KCNMB3, SMC1A, ZNF407, AGBL4, SET,
RIT2, EPHA3, DTNA, HMGB3, NFIB, GPC6, FAT1, AP1S3, REV3L, VPS13B, EEF2, NRXN1, ENO1, STXBP5, NLGN1, FAM13A, PIAS2, MACROD2, EFNA5, RIGI, PCDH9, NELL1, GRB10, FKBP9, NR3C1,
SPTBN1, YEATS2, OAS3, ZBTB20, PLOD2, PRELID2, CHST11, PEX5L, KTN1, SYT1, EIF2AK2, PRKDC, BNIP3, BNIP3L, SPIDR, ASCL1, MAP1B, GPRIN3, DACH1, SLF1, KCTD8, ADGRL2, DTL, VEGFA, DST

Decreased expression (100):
- PTMA (prothymosin alpha)
- HSPA5 (heat shock protein family A (Hsp70) member 5)
- FTL (ferritin light chain)
- HSP90B1 (heat shock protein 90 beta family member 1)
- CALCA (calcitonin related polypeptide alpha)
- GAPDH (glyceraldehyde-3-phosphate dehydrogenase)
- UBB (ubiquitin B)
- RPS6 (ribosomal protein S6)
- RPL8 (ribosomal protein L8)
- RPLP1 (ribosomal protein lateral stalk subunit P1)
- RPS21 (ribosomal protein S21)
- CHGA (chromogranin A)
- HSP90AA1 (heat shock protein 90 alpha family class A member 1)
- S100A9 (S100 calcium binding protein A9)
- RPS27A (ribosomal protein S27a)
- FOXC1 (forkhead box C1)
- NOP58 (NOP58 ribonucleoprotein)
- H1-0 (H1.0 linker histone)
- RPL37 (ribosomal protein L37)
- RPL11 (ribosomal protein L11)
- NR4A1 (nuclear receptor subfamily 4 group A member 1)
- SQSTM1 (sequestosome 1)
- RPS25 (ribosomal protein S25)
- MT2A (metallothionein 2A)
- RPL5 (ribosomal protein L5)
- TRIO (trio Rho guanine nucleotide exchange factor)
- WAC (WW domain containing adaptor with coiled-coil)
- SF3B2 (splicing factor 3b subunit 2)
- INHBA (inhibin subunit beta A)
- RRBP1 (ribosome binding protein 1)
- RPL19 (ribosomal protein L19)
- GNAS (GNAS complex locus)
- FUS (FUS DNA/RNA binding protein)
- MARCHF6 (membrane associated ring-CH-type finger 6)
- COL22A1 (collagen type XXII alpha 1 chain)
- ASH1L (ASH1 like histone lysine methyltransferase)
- RPL12 (ribosomal protein L12)
- RPL7A (ribosomal protein L7a)
- SSBP2 (single stranded DNA binding protein 2)
- RPL6 (ribosomal protein L6)
- FNDC3A (fibronectin type III domain containing 3A)
- CHCHD2 (coiled-coil-helix-coiled-coil-helix domain containing 2)
- RPL23 (ribosomal protein L23)
- TAF1D (TATA-box binding protein associated factor, RNA polymerase I subunit D)
- PITPNM2 (phosphatidylinositol transfer protein membrane associated 2)
- RPS8 (ribosomal protein S8)
- RPS19 (ribosomal protein S19)
- TPM4 (tropomyosin 4)
- RABGEF1 (RAB guanine nucleotide exchange factor 1)
- GARS1 (glycyl-tRNA synthetase 1)
- GNB1 (G protein subunit beta 1)
- RPS3 (ribosomal protein S3)
- JAM3 (junctional adhesion molecule 3)
- DEK (DEK proto-oncogene)
- LMNA (lamin A/C)
- HSPH1 (heat shock protein family H (Hsp110) member 1)
- EIF4A1 (eukaryotic translation initiation factor 4A1)
- RPS29 (ribosomal protein S29)
- NR4A3 (nuclear receptor subfamily 4 group A member 3)
- TMSB10 (thymosin beta 10)
- SINHCAF (SIN3-HDAC complex associated factor)
- RSL1D1 (ribosomal L1 domain containing 1)
- ATP5F1B (ATP synthase F1 subunit beta)
- SOX4 (SRY-box transcription factor 4)
- RPL36 (ribosomal protein L36)
- NAMPT (nicotinamide phosphoribosyltransferase)
- RPS5 (ribosomal protein S5)
- RPL31 (ribosomal protein L31)
- FAM162A (family with sequence similarity 162 member A)
- RPL38 (ribosomal protein L38)
- RPL32 (ribosomal protein L32)
- RPS11 (ribosomal protein S11)
- SEZ6L2 (seizure related 6 homolog like 2)
- DYRK1A (dual specificity tyrosine phosphorylation regulated kinase 1A)
- YBX1 (Y-box binding protein 1)
- RPL37A (ribosomal protein L37a)
- HNRNPU (heterogeneous nuclear ribonucleoprotein U)
- RPL7 (ribosomal protein L7)
- YWHAE (tyrosine 3-monooxygenase/tryptophan 5-monooxygenase activation protein epsilon)
- RAD21 (RAD21 cohesin complex component)
- PPP2R2A (protein phosphatase 2 regulatory subunit Balpha)
- RHEB (Ras homolog, mTORC1 binding)
- RPS15 (ribosomal protein S15)
- GFPT1 (glutamine--fructose-6-phosphate transaminase 1)
- EIF1 (eukaryotic translation initiation factor 1)
- SOD2 (superoxide dismutase 2)
- CSTPP1 (centriolar satellite-associated tubulin polyglutamylase complex regulator 1)
- FOS (Fos proto-oncogene, AP-1 transcription factor subunit)
- RPLP2 (ribosomal protein lateral stalk subunit P2)
- JUN (Jun proto-oncogene, AP-1 transcription factor subunit)
- PPP6R3 (protein phosphatase 6 regulatory subunit 3)
- RPL35 (ribosomal protein L35)
- BHLHE40 (basic helix-loop-helix family member e40)
- HMGB1 (high mobility group box 1)
- TOMM20 (translocase of outer mitochondrial membrane 20)
- TUFM (Tu translation elongation factor, mitochondrial)
- HSPB1 (heat shock protein family B (small) member 1)
- IFRD1 (interferon related developmental regulator 1)
- SERF2 (small EDRK-rich factor 2)
- KPNB1 (karyopherin subunit beta 1)
